# Elf4 KO mouse GSE15324 sample 2839

Organism: Mus musculus
Source: Enrichr library Gene Perturbations from GEO
Set type: genes differentially expressed after knockdown, knockout, mutation or overexpression of the named gene
Resource: http://www.ncbi.nlm.nih.gov/geo/

Up-regulated or higher (224):
Eif3e, H2-T23, Rpl17, LOC100503055, Hif1a, Nars1, Eif2s3x, Scd2, Prkaca, Egln3, Hspa8, Cd81, Gm10709, Lactb, Uba2, 1110059E24Rik, Oaz1, Snhg8, Zbtb35, Il17a, Magt1, Rps13, Cd200, Eno1b, Rbpj,
Hnrnpa1, Tmed9, Cnn3, Cbx3, Ldha, H2-Q7, Ier3, Taf9-ps, Rps3, Gpx4, Serpinb6b, Rpl18, Chchd4, Rbm17, GM20253, Gm8225, Lonp1, Psat1, Gm11847, Hsp90ab1, Gatm, Ctps1, Ndufv3, BC094435, Ell2,
Lrrfip1, Vim, Slc2a3, Coa5, Spcs3, GM19420, Gm10268, Snrpe, 1200015M12Rik, Gm16374, Gm12508, Rps2, Tpi1, Aifm1, Pebp1, Dhx15, Srgn, Rps26, Tuba1a, Cd44, Tomm6, H2-T22, Rps6-ps4, Fam107b, Actr3,
Rps9, Scd1, Atp11b, Arl3, Hadh, Bnip3l, Ddit4, Eif4a2, Ndfip1, Rnf187, Rps11, P4hb, Ifng, Sema4f, Cct6a, Slc35d3, Laptm5, Cth, Nfkbia, Mrfap1, Hopx, Uba3, Grn, Klhdc2, Cytip,
E430024C06RIK, Srp54a, Romo1, Tnfrsf18, LOC100503721, Castor1, Rpl31, Tent4b, Prdx3, Rpl39, Bnip3, Capza1, Basp1, Prelid2, Stx11, Igkv6-23, AI661384, Ptp4a2, Cisd3, Rpl13a, C1qtnf12, Hmgn1, 3930401B19Rik, Rpl9, Eef1a1,
Psmb4, Mff, Nabp1, Cyb5a, Prdx2, Eif3f, Bex1, Dennd5a, Polr1c, Aldoa, Uqcrb, Farsb, Gm9790, Hspd1, Armcx2, Eif5a, Rps12, Gm7536, Atp6v0c, Pim1, Gm16409, Ctse, Cox4i1, Il24, Ahcy,
Rabggtb, Mfhas1, Nudcd2, Ddx17, Cdkn1a, Icos, Atp5f1a, Sumo1, Cd5, Rpl34, Aldh1l2, Dennd11, Snrpd2, Gm5643, Atp6ap2, Tnfrsf9, Il9, Odc1, Penk, Wsb1, Pgk1, Ndrg1, Rps8, Gm12191, Chordc1,
Ran, Gzmb, Gapdh, Serp1, Eef2, Rpl3, Gtf2e2, Pim2, Atf3, Hsp90b1, Rgcc, Rps19, Map2k1, Eif1, Chm, Hax1, R3hdm1, Cdk8, Psmc6, Rplp1, Zranb2, Rps20, Acat2, Ctla4, Sec61b,
Nae1, Calm1, Nop10, Sod1, Lta, Gtpbp4, Cct4, Mthfd2, Grsf1, Il13, Rps27a, Cs, Naf1, Ssr3, Rhoq, Ppp2r1a, Canx, Morf4l2, Slc39a10, Itm2a, Cish, Chsy1, Ap3s1, Rpl22l1

Down-regulated or lower (376):
2410004B18Rik, 6430706D22Rik, A130040M12Rik, Abracl, Acsl5, Actb, Akr1a1, Akr1b1, Aldh18a1, Anapc5, Anp32b, Arglu1, Arhgdia, Arhgdib, Arl6ip1, Arln, Arpc2, Arpc3, Arpc5, Atf1, Atp13a1, Atp5me, Atp5mf, Atp6v0e, AW112010,
Bcap29, Bcap31, Birc5, C1qbp, Cbfb, Ccar1, Ccl3, Ccna2, Ccnb2, Ccnd2, Cct2, Ccz1, Cd164, Cd2, Cd3d, Cd48, Cd52, Cd69, Cdca4, Cdca5, Cdca8, Cdipt, Cdk1, Cdk6, Cdt1,
Cetn3, Cfl1, Cks1b, Clint1, Clptm1l, Clta, Cndp2, Coro1a, Cox6a1, Cox7a2, Coxfa4l3, Crip1, Cse1l, Ctcf, Ctla2a, Ctla2b, Ctss, D17H6S56E-5, Dazap2, Dcaf13, Ddx1, Ddx39a, Ddx3x, Ddx5, Dek,
Dkc1, Dnajc15, Dnajc7, Dnajc9, Dnmt1, Dpy30, Dtymk, Dut, Dynll1, Eef1e1, Efhd2, Eftud2, Eif2s1, Eif3c, Eif3d, Eif3g, Elob, Elovl5, Erdr1x, Ero1a, Ezr, Fasn, Fbl, Fen1, Fermt3,
Fth1, Fus, G3bp2, Gbp2, Gbp6, Glipr1, Gltp, Gm10269, Gm10335, Gm17748, Gm2710, Gm6756, Gm6788, Gmnn, Gpr18, Gvin1, H2ax, H2az1, H3f3b, H3f5, Hmga1b, Hmgcs1, Hmgn2-ps1, Hmgn5, Hnrnpa2b1,
Hnrnpa3, Ifi47, Igtp, Ikzf1, Il2rg, Impdh2, Inpp5b, Irf1, Irf8, Itgb2, Jpt1, Kif22, Klrd1, Kpna2, Kpnb1, Lad1, Lamtor1, Larp1, Larp4b, Lbr, Lgals1, Lgals3, Llph, LOC100044627, LOC100048552,
LOC100048884, LOC100504949, LOC381765, LOC630855, LOC665506, Lrp10, Lsm3, Lsm4, Macroh2a1, Mad2l1, Mapkapk3, Mat2a, Mcm2, Mcm3, Mcm4, Mcm6, Mcm7, Mdh2, Med30, Mki67, Mknk2, Mndal, Mogs, Mrpl13, Ms4a4b,
Ms4a6b, Mtx1, Myl12b, Myl6, Myo1g, Naa20, Naca, Nap1l1, Ncapg2, Ncaph, Ndufa12, Ndufa13, Ndufa2, Ndufb11, Ndufb7, Ndufc2, Ndufs6, Ndufs7, Nherf1, Nkg7, Nme1, Myc, Nolc1, Nono, Nop56,
Npm1, Nptn, Nrn1, Nudc, Nup107, Nup37, Nup62, Nup93, Oxct1, Pam16, Pbdc1, Pbk, Pcbp2, Pcna, Pdcd5, Pgd, Pgrmc1, Phb2, Phf5a, Phgdh, Pik3cd, Plac8, Pno1, Pnp, Pold1,
Polr2b, Polr2l, Pop4, Ppia, Ppib, Ppp1ca, Ppp4c, Prkcq, Prpf19, Prr13, Psma4, Psma5, Psma7, Psmb6, Psmb9, Psmc4, Psmd12, Psmd14, Psmd3, Ptma, Pum3, Rack1, Ramac, Ranbp1, Rassf5,
Rbbp4, Rbbp7, Rbm3, Rbx1, Rexo2, Rgs1, Rheb, Rilpl2, Rnaset2a, Rnf125, Rnf149, Rnpep, Rpa1, Rpia, Rpl10, Rpl11, Rpl13, Rpl14, Rpl14-ps1, Rpl17-ps10, Rpl18a, Rpl21, Rpl24, Rpl26, Rpl27,
Rpl27a, Rpl28, Rpl31-ps12, Rpl35, Rpl36, Rpl37a, Rpl4, Rpl41, Rpl7a, Rplp0, Rplp2, Rps12-ps24, Rps14, Rps15, Rps15a, Rps18, Rps18-ps6, Rps23, Rps24, Rps27l, Rps27rt, Rps29, Rps3a1, Rps5, Rps6-ps2,
Rps6ka1, Rpsa, Rrm2, Rrs1, Rtraf, S100a11, Samhd1, Sap18b, Sar1b, Selplg, Serpinb6a, Sf3a2, Sf3b4, Sf3b6, Sh3bgrl, Shcbp1, Shisa5, Shmt2, Slbp, Slc25a5, Slc30a4, Slc7a1, Slc7a5, Snhg6, Snip1,
Snrpa1, Snrpb, Snrpd1, Snu13, Sptan1, Srebf1, Srm, Srsf1, Srsf3, Srsf4, Srsf5, Srsf6, Ssrp1, Stk10, Stk4, Stmn1, Sumo2, Swi5, Taf9, Tagap1, Tceal9, Tcerg1, Tgtp1, Thy1, Tipin,
Tkt, Tmco1, Tmsb4x, Tomm34, Tomm5, Tpm4, Tpt1, Trav9d-3, Trim28, Tuba1c, Tuba4a, U2af2, Ubb-ps, Ube2c, Ube2l3, Uba52, Uchl3, Uri1, Vdac2, Vti1b, Wdr3, Wdr45b, Xcl1, Ybx1, Ybx3,
Ywhab

Study: GSE15324
